Increased/decreased drug resistance in hTERT-RPE1, Gemcitabine 3.0 nM
Homo sapiens, BioGRID ORCS

KO of genes with a negative Z-score confers sensitivity to drug KO of genes with a positive Z-score confers resistance to drug

Cells: hTERT-RPE1 (Retinal Pigment Epithelium Cell Line)
Setup: Drug Exposure, 18 Days, Gemcitabine 3.0 nM
Phenotype: response to chemicals
Library: TKOv2 (CRISPRn, knockout, Cas9)
Format: Pool, positive and negative selection
Genes scored: 17382
Analysis: DrugZ
Hit criterion: Score.1 (Z-score) < -3.0 OR Score.1 (Z-score) > 6.0
Study: Olivieri M (2020), PMID 32649862

Hits (68):
- RNASEH2B (ribonuclease H2 subunit B): Z-score -11.3
- RAD1 (RAD1 checkpoint DNA exonuclease): Z-score -10.4
- AHR (aryl hydrocarbon receptor): Z-score -7.71
- HUS1 (HUS1 checkpoint clamp component): Z-score -7.29
- PKMYT1 (protein kinase, membrane associated tyrosine/threonine 1): Z-score -6.77
- F2R (coagulation factor II thrombin receptor): Z-score -5.25
- PDCD10 (programmed cell death 10): Z-score -5.05
- ITGB1 (integrin subunit beta 1): Z-score -4.68
- CAB39 (calcium binding protein 39): Z-score -4.65
- LINC02908 (long independently transcribed non-coding RNA 2908): Z-score -4.47
- RNASEH2A (ribonuclease H2 subunit A): Z-score -4.22
- UBA5 (ubiquitin like modifier activating enzyme 5): Z-score -4.22
- BCL3 (BCL3 transcription coactivator): Z-score -4.2
- CAPZB (capping actin protein of muscle Z-line subunit beta): Z-score -4.18
- ACTB (actin beta): Z-score -4.11
- CCNC (cyclin C): Z-score -4.1
- CUL3 (cullin 3): Z-score -4.09
- FKBPL (FKBP prolyl isomerase like): Z-score -4
- ARIH2 (ariadne RBR E3 ubiquitin protein ligase 2): Z-score -3.97
- TOPBP1 (DNA topoisomerase II binding protein 1): Z-score -3.88
- IRF2BPL (interferon regulatory factor 2 binding protein like): Z-score -3.85
- ANKRD49 (ankyrin repeat domain 49): Z-score -3.82
- MAPK14 (mitogen-activated protein kinase 14): Z-score -3.82
- OTUD5 (OTU deubiquitinase 5): Z-score -3.82
- AIP (AHR interacting HSP90 co-chaperone): Z-score -3.79
- CAPZA1 (capping actin protein of muscle Z-line subunit alpha 1): Z-score -3.78
- SKA2 (spindle and kinetochore associated complex subunit 2): Z-score -3.76
- INTS5 (integrator complex subunit 5): Z-score -3.75
- RBM38 (RNA binding motif protein 38): Z-score -3.74
- SLC29A3 (solute carrier family 29 member 3): Z-score -3.74
- ATG13 (autophagy related 13): Z-score -3.73
- DPH1 (diphthamide biosynthesis 1): Z-score -3.7
- ARNT (aryl hydrocarbon receptor nuclear translocator): Z-score -3.67
- TAOK1 (TAO kinase 1): Z-score -3.64
- EREG (epiregulin): Z-score -3.6
- PAWR (pro-apoptotic WT1 regulator): Z-score -3.58
- CLN8 (CLN8 transmembrane ER and ERGIC protein): Z-score -3.58
- FZR1 (fizzy and cell division cycle 20 related 1): Z-score -3.53
- THOC6 (THO complex subunit 6): Z-score -3.53
- KEAP1 (kelch like ECH associated protein 1): Z-score -3.5
- SETD2 (SET domain containing 2, histone lysine methyltransferase): Z-score -3.46
- UBE2H (ubiquitin conjugating enzyme E2 H): Z-score -3.45
- CUL5 (cullin 5): Z-score -3.43
- SNAI2 (snail family transcriptional repressor 2): Z-score -3.43
- UBR5 (ubiquitin protein ligase E3 component n-recognin 5): Z-score -3.37
- TM2D2 (TM2 domain containing 2): Z-score -3.36
- DPH2 (diphthamide biosynthesis 2): Z-score -3.33
- UBE2F (ubiquitin conjugating enzyme E2 F (putative)): Z-score -3.32
- AKR1B10 (aldo-keto reductase family 1 member B10): Z-score -3.28
- DOT1L (DOT1 like histone lysine methyltransferase): Z-score -3.27
- BTAF1 (B-TFIID TATA-box binding protein associated factor 1): Z-score -3.26
- YWHAE (tyrosine 3-monooxygenase/tryptophan 5-monooxygenase activation protein epsilon): Z-score -3.26
- ANAPC7 (anaphase promoting complex subunit 7): Z-score -3.24
- HYAL4 (hyaluronidase 4): Z-score -3.23
- PFDN1 (prefoldin subunit 1): Z-score -3.21
- SRSF10 (serine and arginine rich splicing factor 10): Z-score -3.2
- ADAP1 (ArfGAP with dual PH domains 1): Z-score -3.19
- TRIM33 (tripartite motif containing 33): Z-score -3.18
- GIMAP4 (GTPase, IMAP family member 4): Z-score -3.17
- OVOL1 (ovo like transcriptional repressor 1): Z-score -3.17
- GLRA2 (glycine receptor alpha 2): Z-score -3.15
- ACACA (acetyl-CoA carboxylase alpha): Z-score -3.14
- RAD9A (RAD9 checkpoint clamp component A): Z-score -3.13
- C1GALT1 (core 1 synthase, glycoprotein-N-acetylgalactosamine 3-beta-galactosyltransferase 1): Z-score -3.12
- TDP2 (tyrosyl-DNA phosphodiesterase 2): Z-score -3.11
- BHLHE22 (basic helix-loop-helix family member e22): Z-score -3.1
- SMAD4 (SMAD family member 4): Z-score -3.08
- TCF15 (transcription factor 15): Z-score -3.06
